# CPC006 HA1E 6H-BRD-A18763547-10.0

Organism: Homo sapiens
Source: Enrichr library LINCS L1000 Chem Pert
Set type: genes differentially expressed after treatment with a drug or compound
Resource: https://clue.io/

Up-regulated or higher (142):
- ADAM11 (ADAM metallopeptidase domain 11)
- ADH5 (alcohol dehydrogenase 5 (class III), chi polypeptide)
- AK2 (adenylate kinase 2)
- AKR1C2 (aldo-keto reductase family 1 member C2)
- ALX3 (ALX homeobox 3)
- ANAPC5 (anaphase promoting complex subunit 5)
- ANP32A (acidic nuclear phosphoprotein 32 family member A)
- ANP32A-IT1 (ANP32A intronic transcript 1)
- AP2S1 (adaptor related protein complex 2 subunit sigma 1)
- APOE (apolipoprotein E)
- APRT (adenine phosphoribosyltransferase)
- ARHGAP19 (Rho GTPase activating protein 19)
- ARHGEF3 (Rho guanine nucleotide exchange factor 3)
- ARID3B (AT-rich interaction domain 3B)
- ASCL1 (achaete-scute family bHLH transcription factor 1)
- ASRGL1 (asparaginase and isoaspartyl peptidase 1)
- ATG3 (autophagy related 3)
- ATP5F1D (ATP synthase F1 subunit delta)
- ATP6V0E1 (ATPase H+ transporting V0 subunit e1)
- BCKDK (branched chain keto acid dehydrogenase kinase)
- BCL10 (BCL10 immune signaling adaptor)
- BTBD2 (BTB domain containing 2)
- C1QA (complement C1q A chain)
- C2CD5 (C2 calcium dependent domain containing 5)
- C2orf68 (chromosome 2 open reading frame 68)
- C5 (complement C5)
- CA14 (carbonic anhydrase 14)
- CA4 (carbonic anhydrase 4)
- CACNG4 (calcium voltage-gated channel auxiliary subunit gamma 4)
- CACNG5 (calcium voltage-gated channel auxiliary subunit gamma 5)
- CAPN10 (calpain 10)
- CASC3 (CASC3 exon junction complex subunit)
- CBLL1 (Cbl proto-oncogene like 1)
- CCL25 (C-C motif chemokine ligand 25)
- CCNA2 (cyclin A2)
- CCNF (cyclin F)
- CD33 (CD33 molecule)
- CDC42EP1 (CDC42 effector protein 1)
- CDC5L (cell division cycle 5 like)
- CDH3 (cadherin 3)
- CDK13 (cyclin dependent kinase 13)
- CEP76 (centrosomal protein 76)
- CHGA (chromogranin A)
- CHRNG (cholinergic receptor nicotinic gamma subunit)
- CLEC11A (C-type lectin domain containing 11A)
- CLEC4A (C-type lectin domain family 4 member A)
- CLTB (clathrin light chain B)
- CMAS (cytidine monophosphate N-acetylneuraminic acid synthetase)
- COL10A1 (collagen type X alpha 1 chain)
- COL1A1 (collagen type I alpha 1 chain)
- COL4A3 (collagen type IV alpha 3 chain)
- COL8A2 (collagen type VIII alpha 2 chain)
- COMMD4 (COMM domain containing 4)
- COPS7A (COP9 signalosome subunit 7A)
- CPD (carboxypeptidase D)
- CRTC3 (CREB regulated transcription coactivator 3)
- CRY2 (cryptochrome circadian regulator 2)
- CSN3 (casein kappa)
- CTF1 (cardiotrophin 1)
- CYP46A1 (cytochrome P450 family 46 subfamily A member 1)
- DAPK1 (death associated protein kinase 1)
- DCAF11 (DDB1 and CUL4 associated factor 11)
- DDX18 (DEAD-box helicase 18)
- DDX52 (DExD-box helicase 52)
- DERA (deoxyribose-phosphate aldolase)
- DGAT1 (diacylglycerol O-acyltransferase 1)
- DHRS12 (dehydrogenase/reductase 12)
- DIAPH1 (diaphanous related formin 1)
- DNMT3L (DNA methyltransferase 3 like)
- DPT (dermatopontin)
- DTNA (dystrobrevin alpha)
- E2F2 (E2F transcription factor 2)
- EDA (ectodysplasin A)
- EHD2 (EH domain containing 2)
- EPHA3 (EPH receptor A3)
- EPOR (erythropoietin receptor)
- FAIM (Fas apoptotic inhibitory molecule)
- FAM168A (family with sequence similarity 168 member A)
- FAM53C (family with sequence similarity 53 member C)
- FBXL12 (F-box and leucine rich repeat protein 12)
- FBXL6 (F-box and leucine rich repeat protein 6)
- FBXO9 (F-box protein 9)
- FCGR2A (Fc gamma receptor IIa)
- FERRY3 (FERRY endosomal RAB5 effector complex subunit 3)
- FOSL2 (FOS like 2, AP-1 transcription factor subunit)
- FOXRED2 (FAD dependent oxidoreductase domain containing 2)
- GLRA3 (glycine receptor alpha 3)
- GNAI3 (G protein subunit alpha i3)
- GPC4 (glypican 4)
- GPR22 (G protein-coupled receptor 22)
- GUCY1B1 (guanylate cyclase 1 soluble subunit beta 1)
- GUCY1B2 (guanylate cyclase 1 soluble subunit beta 2 (pseudogene))
- GYS1 (glycogen synthase 1)
- HAVCR1 (hepatitis A virus cellular receptor 1)
- HCG4B (HLA complex group 4B)
- HDAC6 (histone deacetylase 6)
- HEMK1 (HemK methyltransferase 1, mitochondrial release factors N(5)-glutamine)
- HIGD1B (HIG1 hypoxia inducible domain family member 1B)
- HIGD2A (HIG1 hypoxia inducible domain family member 2A)
- HK1 (hexokinase 1)
- HLF (HLF transcription factor, PAR bZIP family member)
- HSD17B11 (hydroxysteroid 17-beta dehydrogenase 11)
- IRS4 (insulin receptor substrate 4)
- ITGA7 (integrin subunit alpha 7)
- JUN (Jun proto-oncogene, AP-1 transcription factor subunit)
- KAT6A (lysine acetyltransferase 6A)
- KDM4A (lysine demethylase 4A)
- MAIP1 (matrix AAA peptidase interacting protein 1)
- MNAT1 (MNAT1 component of CDK activating kinase)
- MPC2 (mitochondrial pyruvate carrier 2)
- NAXD (NAD(P)HX dehydratase)
- NOTCH1 (notch receptor 1)
- NR3C1 (nuclear receptor subfamily 3 group C member 1)
- NTRK2 (neurotrophic receptor tyrosine kinase 2)
- PAX4 (paired box 4)
- PKP3 (plakophilin 3)
- PLCE1 (phospholipase C epsilon 1)
- PMP22 (peripheral myelin protein 22)
- POLD4 (DNA polymerase delta 4, accessory subunit)
- POLR1HASP (POLR1H antisense, pseudogene)
- PRAF2 (PRA1 domain family member 2)
- PRP4K (pre-mRNA processing factor kinase PRP4K)
- PTBP2 (polypyrimidine tract binding protein 2)
- PTGES (prostaglandin E synthase)
- PTK2B (protein tyrosine kinase 2 beta)
- PUDP (pseudouridine 5'-phosphatase)
- RAP1GAP (RAP1 GTPase activating protein)
- RHOV (ras homolog family member V)
- SLC29A1 (solute carrier family 29 member 1 (Augustine blood group))
- SPACA9 (sperm acrosome associated 9)
- SPAG7 (sperm associated antigen 7)
- STK10 (serine/threonine kinase 10)
- SYNGR3 (synaptogyrin 3)
- TAX1BP1 (Tax1 binding protein 1)
- TBC1D1 (TBC1 domain family member 1)
- TLCD3A (TLC domain containing 3A)
- TRIM13 (tripartite motif containing 13)
- UBE2C (ubiquitin conjugating enzyme E2 C)
- VAPB (VAMP associated protein B and C)
- WDR26 (WD repeat domain 26)
- ZNF839 (zinc finger protein 839)
- ZNRF4 (zinc and ring finger 4)

Down-regulated or lower (109):
- ANGPT2 (angiopoietin 2)
- BMAL1 (basic helix-loop-helix ARNT like 1)
- HLA-DMA (major histocompatibility complex, class II, DM alpha)
- ANXA11 (annexin A11)
- DPH2 (diphthamide biosynthesis 2)
- CLUL1 (clusterin like 1)
- EXO5 (exonuclease 5)
- KRT31 (keratin 31)
- RGS2 (regulator of G protein signaling 2)
- NRIP3 (nuclear receptor interacting protein 3)
- ATP8B2 (ATPase phospholipid transporting 8B2)
- ATP6V1D (ATPase H+ transporting V1 subunit D)
- CD226 (CD226 molecule)
- DKK3 (dickkopf Wnt signaling pathway inhibitor 3)
- CALM1 (calmodulin 1)
- BIN1 (bridging integrator 1)
- ENSA (endosulfine alpha)
- LHCGR (luteinizing hormone/choriogonadotropin receptor)
- ADAM3A (ADAM metallopeptidase domain 3A (pseudogene))
- ARHGAP1 (Rho GTPase activating protein 1)
- CCPG1 (cell cycle progression 1)
- CDK10 (cyclin dependent kinase 10)
- CHL1 (cell adhesion molecule L1 like)
- BPIFA1 (BPI fold containing family A member 1)
- HLA-DRA (major histocompatibility complex, class II, DR alpha)
- TRIB1 (tribbles pseudokinase 1)
- HAX1 (HCLS1 associated protein X-1)
- CLEC1B (C-type lectin domain family 1 member B)
- COX5A (cytochrome c oxidase subunit 5A)
- FLAD1 (flavin adenine dinucleotide synthetase 1)
- LINC01565 (long independently transcribed non-coding RNA 1565)
- KRT14 (keratin 14)
- CDC16 (cell division cycle 16)
- TMCO1 (transmembrane and coiled-coil domains 1)
- HEPH (hephaestin)
- CHD8 (chromodomain helicase DNA binding protein 8)
- TSKU (tsukushi, small leucine rich proteoglycan)
- CCL22 (C-C motif chemokine ligand 22)
- BIRC7 (baculoviral IAP repeat containing 7)
- GYG2 (glycogenin 2)
- CLSTN1 (calsyntenin 1)
- DRAM1 (DNA damage regulated autophagy modulator 1)
- IDH3G (isocitrate dehydrogenase (NAD(+)) 3 non-catalytic subunit gamma)
- ARHGAP25 (Rho GTPase activating protein 25)
- HBB (hemoglobin subunit beta)
- CSNK1G1 (casein kinase 1 gamma 1)
- ART3 (ADP-ribosyltransferase 3 (inactive))
- ENPP1 (ectonucleotide pyrophosphatase/phosphodiesterase 1)
- ARNT (aryl hydrocarbon receptor nuclear translocator)
- ASS1 (argininosuccinate synthase 1)
- GUK1 (guanylate kinase 1)
- DHRS9 (dehydrogenase/reductase 9)
- FIRRM (FIGNL1 interacting regulator of recombination and mitosis)
- CEP68 (centrosomal protein 68)
- IL16 (interleukin 16)
- LBR (lamin B receptor)
- MELK (maternal embryonic leucine zipper kinase)
- FGA (fibrinogen alpha chain)
- C14orf93 (chromosome 14 open reading frame 93)
- APPBP2 (amyloid beta precursor protein binding protein 2)
- CAPZA1 (capping actin protein of muscle Z-line subunit alpha 1)
- CLU (clusterin)
- ETV5 (ETS variant transcription factor 5)
- SSBP2 (single stranded DNA binding protein 2)
- ITPR1 (inositol 1,4,5-trisphosphate receptor type 1)
- B4GALT7 (beta-1,4-galactosyltransferase 7)
- CAPZA2 (capping actin protein of muscle Z-line subunit alpha 2)
- ADRA1A (adrenoceptor alpha 1A)
- FRMD8 (FERM domain containing 8)
- JMJD7 (jumonji domain containing 7)
- GNPTAB (N-acetylglucosamine-1-phosphate transferase subunits alpha and beta)
- MIA2 (MIA SH3 domain ER export factor 2)
- ETF1 (eukaryotic translation termination factor 1)
- COLGALT2 (collagen beta(1-O)galactosyltransferase 2)
- API5 (apoptosis inhibitor 5)
- CILP (cartilage intermediate layer protein)
- APMAP (adipocyte plasma membrane associated protein)
- PRCP (prolylcarboxypeptidase)
- GRIA3 (glutamate ionotropic receptor AMPA type subunit 3)
- NRAS (NRAS proto-oncogene, GTPase)
- TMEM230 (transmembrane protein 230)
- CCL18 (C-C motif chemokine ligand 18)
- ECEL1 (endothelin converting enzyme like 1)
- PTPN1 (protein tyrosine phosphatase non-receptor type 1)
- ALG6 (ALG6 alpha-1,3-glucosyltransferase)
- BTD (biotinidase)
- YJU2 (YJU2 splicing factor homolog)
- BID (BH3 interacting domain death agonist)
- STAT5B (signal transducer and activator of transcription 5B)
- YRDC (yrdC N6-threonylcarbamoyltransferase domain containing)
- ACAA1 (acetyl-CoA acyltransferase 1)
- CDC14B (cell division cycle 14B)
- CMA1 (chymase 1)
- IFT81 (intraflagellar transport 81)
- CCDC59 (coiled-coil domain containing 59)
- ACAT2 (acetyl-CoA acetyltransferase 2)
- CAPN3 (calpain 3)
- CASP2 (caspase 2)
- C11orf71 (chromosome 11 open reading frame 71)
- CTAG2 (cancer/testis antigen 2)
- POP4 (POP4 ribonuclease P/MRP subunit)
- PUS7L (pseudouridine synthase 7 like)
- ALDOA (aldolase, fructose-bisphosphate A)
- BRD4 (bromodomain containing 4)
- SNHG20 (small nucleolar RNA host gene 20)
- EYA2 (EYA transcriptional coactivator and phosphatase 2)
- GTF2E1 (general transcription factor IIE subunit 1)
- ADCY2 (adenylate cyclase 2)
- CFLAR (CASP8 and FADD like apoptosis regulator)
